Set: Pentamidine (isethionate)_A498
Species: Homo sapiens
Database: Harmonizome dataset Tahoe Therapeutics Tahoe 100M Perturbation Atlas
Description: Pentamidine (isethionate) perturbation in A498 cell line (Tahoe Therapeutics)
Set type: drug perturbation
Association: gene-drug perturbation associations by differential expression of gene following drug perturbation
Measurement: gene expression by RNA-seq

Increased expression (100):
B2M, HSP90AB1, GOLGA4, GPC5, TPM3, KTN1, AKAP9, CCL2, DDIT4, TOP2A, RPS6, IRS2, ARRDC3, EIF2AK1, PPP1R15A, AVL9, SET, HSP90B1, NPM1, MINDY2, GIGYF2, BIRC6, TNRC6A, XPO1, PRPF40A,
HDGF, SKAP2, RPS2, PLK2, CDK19, RPL3, MPZL1, SP3, ATP1B1, PHC3, G0S2, CALM2, MAP3K2, TNFAIP2, TPR, RPL14, ZNF148, CD46, WASL, PPIG, SLC35F3, ANKIB1, METTL15, KLHDC10, HNRNPDL,
SF3B2, RPS27, TTC3, MKRN1, LGR4, NFE2L1, TMEM87B, LSM14A, FAM13A, PLEC, CHD1, AP1AR, RNF145, TAF15, ZCCHC7, LUC7L2, UGCG, SUPT5H, RIPK2, RPL36, IGFN1, ARID4B, KMT2C, HPS3, USP3,
NRP2, USP33, VIRMA, POLR2B, CKAP5, DNM2, CDK13, TMEM41B, ATXN2, TOP2B, SRRM1, GGNBP2, GPR107, SUCO, GAD1, RNASE1, PTMA, RPS8, HADHA, SRSF11, ANAPC5, CCNY, IARS2, UBR3, CBX3

Decreased expression (100):
FRMD4A, GPC6, ASPH, EXT1, CD44, FNDC3B, GAPDH, TRIO, IGFBP3, VCL, HSPA5, ZSWIM6, PALM2AKAP2, GLIS3, TMSB10, TFPI, MAP1B, RAI14, ZC3HAV1, NAMPT, INTS6, SLC7A11, RIGI, TSHZ2, KYNU,
PDLIM5, RNF213, PALLD, KCNMA1, FAM107B, CUX1, DCBLD2, DGKI, CREB5, YWHAZ, EPAS1, RND3, MYO1E, ABL2, SMAD3, TPT1, P4HB, PARP14, ALCAM, POTEF, FMNL2, HNRNPA2B1, ACTG1, IARS1, NUP98,
CP, SDCBP, NABP1, HSP90AA1, HLA-B, COTL1, NDRG1, SP100, VCAM1, RUNX1, RAB7A, SPARC, MAP4K4, JAK1, PHLDA1, TPM1, ABCA1, CALU, TPM4, RABGEF1, UBAP2, OSMR, RAB2A, AP2B1, ITGB1,
ARIH1, PTPRD, ARL4C, GLIPR1, SLC39A14, SHB, BRIP1, SAMD4A, UBC, SEC31A, CD82, ITGA3, CTSD, SPAG9, IFIT2, KIRREL3, LHFPL2, HSPB1, SLC5A3, ARF1, RRM2, TMEM263, ABTB3, FSTL1, HLA-C
